JDTic
Homo sapiens, Enrichr library LINCS L1000 Chem Pert Consensus Sigs

Set type: genes differentially expressed after treatment with a drug or compound
Resource: https://maayanlab.cloud/sigcom-lincs/#/Download

Up-regulated or higher (240):
GRWD1, INA, PGD, LAMA4, FAM13B, VTCN1, IGFBP5, CCNG2, TUBB4B, ALOX5AP, CTNNA1, RAB13, LTF, TNC, CES1, MAGEA6, DAZAP2, PEG10, NNAT, FADS1, GABARAPL1, NRCAM, SLC7A7, C1S, FDFT1,
PIP, SORBS3, ACAT2, PGGHG, TRMT5, FSTL1, TRAPPC3, ACSL1, MSRB1, TPBG, NQO1, LCN2, KLF9, FGF1, IGFBP4, SC5D, GCLM, HOXB2, SCN3A, IKZF1, ATP2B2, ALDH1A1, DEFB1, ABLIM3, DBI,
COL6A3, JPT1, IGSF3, APOL1, PCDH9, ENPP2, EIF2S3, TLR4, KCNN4, S100A11, PTGS2, IDI1, RTN1, LSS, OLFML2B, BAD, HP1BP3, ASPH, SPOCK1, APOD, USP3, CSF1R, GLUD2, FCGR2B, PSAT1,
HOXB7, FADS2, CCP110, RBM3, ACACA, SCD, EPS8, SLC7A11, KIF20A, LAMA3, MGP, HBP1, PRAF2, CRK, INSIG1, CXCL5, IL2RB, ARHGAP12, MAB21L1, AQP1, HLA-DRA, TGM2, FZD2, AKR1C1, CCL19,
CNN3, SIRT3, CBX6, GIMAP4, TNFSF10, PIK3C2B, KIF14, NEK2, BRD4, TUBB2A, TAGLN2, RUNX3, MAP1A, LPAR1, SHMT1, UBE2S, CCR1, PMP22, CYP1B1, HIP1, HMGCS1, NR2F1, SNAP25, PFN2, MMP7,
NMU, APOBEC3B, DCLK1, SSX1, SNCAIP, GOLM1, HOXC10, NRN1, EMP3, DAB2, HLA-DPB1, TUBB3, AKR1B1, TENM1, HOXB6, TCF7, MAGEA3, HSPA8, L1CAM, DLD, ABCA8, ASRGL1, PCGF2, NAV3, STEAP3,
SRPX, LMNB1, SGCE, TNFAIP2, FXYD5, AKR1C2, BTK, PKM, TWIST1, GRK5, FDPS, MTUS1, PRDX1, IRF4, SV2B, CX3CR1, SLC25A1, CDC20, DPYSL2, ANXA1, CPD, NUP85, CD248, HMG20B, CA12,
IGFBP6, KMO, NAT1, ENO2, SLCO1B3, GABRP, OLFM1, CLU, HDGF, PIR, DENND1C, RIN2, SYT1, C1R, HCLS1, ITGB4, RHOBTB3, GNG11, IL13RA1, SMAD1, IFITM2, ZIC1, MAN1C1, SOX10, SFRP1,
LASP1, PLAAT4, ANGPT1, ACKR1, CD14, UCHL1, SMC1A, BASP1, CD59, ADORA3, SORD, TCFL5, NQO2, ERBB3, CDC25B, HSD17B7, FEZ1, MAOB, IL7R, TXN, TSPO, PCOLCE, SSBP2, G6PD, ANXA2,
PCBP4, CAMK2N1, DPYD, NREP, C1RL, EFEMP1, INHBB, CD4, THBS2, CHP1, CFH, LPIN1, ACVR1B, NID1, CP

Down-regulated or lower (244):
KRT81, F2RL1, FBXO11, MPZL2, CCND2, SPAG1, ADAMDEC1, MUC2, JCAD, TBC1D8B, PLA2G12A, ATP8A1, TSPYL5, EPCAM, USP36, EIF1AY, FASTKD5, FXYD6, JCHAIN, SIK1, CDS1, LEPROTL1, TARBP1, ESRP1, GATA6,
SMAD7, GALNT3, KLF4, ITGA4, PLXNA2, TSPAN13, SPINT2, ETS2, GREM1, MRPS16, PIP4K2C, APOA1, GJA1, TTC39A, ADIRF, PEG3, DSP, SUCO, MAP7, TCF21, HBEGF, NANOG, TCIM, KDM5D, HBB,
DHRS2, SLC19A2, WIPI1, ATF3, PCNA, MAST4, SLC27A6, XBP1, GREB1, EPB41L4B, ENPP4, MYBPC2, AOC1, PER2, DIAPH2, EFNB2, YTHDF1, PTP4A3, PRKCZ, CDH1, CAP2, YTHDF3, PPFIBP1, VPS28, FOXF1,
RBP1, IL1RN, SATB2, TENT5C, STAP2, COL10A1, MRPL57, L1TD1, WASHC4, DNAJC12, RNF139, GCG, TENT5A, CPA3, OLFM4, DLK1, SPINK1, E2F2, ARPC2, GOLGA8H, SLC30A1, WDR45B, PLAAT1, PEX6, SMPX,
ELOC, RBM34, ANKS1A, SCG5, ZDHHC11, ADO, IGLL1, ZNF365, SFRP4, STK10, GUCY1A1, SAMD4A, IFI27, SMPDL3B, MAGED2, COMP, DEFA5, ERG, TACSTD2, ACKR3, ENPP1, FAM162A, ACE2, CPE, HOPX,
CCL20, FZD5, VLDLR, P2RX4, CLDN3, TESC, STC2, SSR4, CGRRF1, CYFIP2, CXCL2, EPPK1, UGT2B17, CLDN7, HOMER1, PCK1, LYZ, FXYD3, GUCY1B1, TNFAIP3, ATRAID, NEDD9, CHIT1, PAK1, EGR3,
SSPN, ACBD3, HDLBP, GCH1, MMP9, SELENOP, CLCA1, SORL1, FGFR3, LXN, KRT13, CEACAM1, STK26, RAB38, SLC26A3, CYP4B1, TFRC, CA2, PTGER4, ZG16, DDX3Y, IGFBP3, KRT20, ITM2C, KLK5,
RARRES2, MSLN, EPHA4, EEF1A2, CAB39, VCL, DDX21, C2CD2, OPN3, PYCARD, XK, LGR5, IL20RA, CCN2, VPREB1, CLDN1, NUP58, ABLIM1, RNF128, SLC39A8, APOA2, ATP2C2, CCN1, SERPINA1, JAG1,
LEFTY1, TNFAIP6, CEACAM6, TFF3, MMP12, CXADR, RSAD2, PKP2, KLHL23, MS4A3, SERPINB5, MEP1A, NPR3, GPX3, RIPK2, TBX3, BMP7, KRT23, PDLIM5, VAMP8, LGALS4, HBD, S100P, CEACAM5, TFF1,
ARFGEF1, CSGALNACT2, MYO1D, MAP9, GPC4, GPER1, ANXA3, SPINK4, SQOR, NTM, SERPINE1, GM2A, WT1, FILIP1L, VIL1, ZNF274, GNAS, HSD11B2, AREG
